# CPC016 NPC 24H-vorinostat-10.0

Organism: Homo sapiens
Source: Enrichr library LINCS L1000 Chem Pert
Set type: genes differentially expressed after treatment with a drug or compound
Resource: https://clue.io/

Up-regulated or higher (167):
AOC3, JAK3, COPZ2, ACAT2, C1orf35, EPS8L1, NEU2, MAP3K4, CDK10, DLGAP4, ARL4C, NPAS1, ARFGAP1, COPZ1, DMWD, DNMT3L, FCGR2C, PSG1, TFCP2, GSC2, AURKA, CCND2, BMP10, ADM, BGN,
CCR1, TMT1A, CDKN2A, CDYL, CREBL2, GTSE1, SPINK2, AFF1, CARMIL1, PRX, UGGT1, ADCYAP1, ERC2-IT1, UGT8, CHMP6, PKLR, AKAP9, HRH4, CCNA2, CEP85, NPEPL1, SLC3A2, UTP14A, PAGR1, ZNF816,
RGS5, CCKBR, CDK13, RFPL2, RREB1, NSUN6, POGLUT2, ABHD2, ASRGL1, ITCH, CLDN15, ZNF862, ATP6V0E1, RIPOR1, FUT6, C1QA, MTF2, PLXNA1, TRPM3, CFH, AKR1C2, NPPB, MINDY1, PLXND1, ALOX5AP,
ALDH7A1, CALM1, LAP3, ADAM17, ACSM1, CTBP2, ADARB1, BAP1, EDA2R, SMC1A, BZW1, AAGAB, CRIM1, ALDH1B1, RPL18, UTP25, CTSS, TOR1A, GOLGA1, PLEKHM1, BTF3P11, ZNF586, CACNA1D, ITGA7, WNT7A,
HGF, CPNE3, MYDGF, ATP2B2, RASGRF1, RETREG2, CLEC16A, ANKRA2, RFX1, EPOR, LAMB4, KDM5A, LSM14A, C9ORF38, AK2, IVD, AGK, ALG8, DNAJC7, SOS2, CYP51A1, CBLL1, CDC40, ARHGAP29, NRXN2,
NRSN2, EPHA3, CCT6A, KCNH6, MEIS3P1, NSUN5, CMPK1, HAVCR1, ZNF813, CPED1, ZNF821, MBOAT7, DR1, HTR5A, CD44, CA5BP1, GSTA4, C1QB, REEP4, DCTD, RPA1, APBA1, CACNB2, WSB2, DHRS12,
CA14, NPRL3, ACAA2, NBR1, SERPINB13, DDX27, ECEL1, ADIPOR1, SLC14A2, COPS7B, GAPDH, SGCB, AKR1C3, ERG, EMG1, C2CD3, CD58

Down-regulated or lower (193):
AASDHPPT, ABCE1, ABL2, ACSF2, ACSL5, ACTR5, ADAM28, ADARB1, ADCY2, ADGRB1, ADGRE3, ADGRE5, AGER, AICDA, AJAP1, AKT1, ALDH1A3, ALDH3A2, ALDH6A1, ALPL, AMACR, ANAPC5, ANK2, API5, APOBEC3G,
APOC4, APPBP2, APRT, ARHGAP25, ARHGAP32, ARHGAP33, ASGR2, ATP2A3, ATP8B2, BAHD1, BAZ2A, BEX4, BHLHE40, BLCAP, BMP1, BNIP3L, BRF2, C1orf56, C2CD2L, CACYBP, CADM4, CALB2, CALCA, CALM1, CALU,
CALY, CAMK2G, CAND1, CAND2, CAPN3, CASP3, CBFA2T2, CCDC170, CCDC81, CCL17, CCN2, CCNP, CCNT2, CCS, CD84, CDC25B, CDC42BPA, CDHR1, CDK16, CDKN2D, CEP72, CFLAR, CHD4, CHMP2B, CHRNA4,
CILP, CLCA1, CLEC7A, CLINT1, CNOT4, CNOT6, CNPY2, COCH, COL10A1, COL11A1, COL16A1, CPLANE1, CR2, CRIPT, CRISP3, CRK, CROCCP3, CRY2, CRYZ, CSGALNACT2, CWH43, CYP1A1, DKK3, DMC1, DNAH9,
DNAJC9, DUS1L, EAF2, ECE2, ECPAS, EEA1, EIF3G, EIF3M, EIF5A, ELAC2, ELOVL6, ESYT1, ETAA1, ETHE1, FAM162A, FAM163A, FASTKD1, FBLN1, FBXW4, FGA, FOXD2, FRMPD4, GABRR2, GAPDH, GFPT1,
GLOD4, GM2A, GNB5, GTF2H5, GYG2, H2BC12, HAX1, HBB, HCFC2, HLA-DQB1, HNRNPA3, HOXB8, HSD17B11, HTR2C, ID3, ID4, IDH2, IGF1R, IL22RA1, ILK, ITIH4, KCNA6, KIAA0319L, KIF1C, KIF20B,
KIR3DL1, LBR, LILRB3, LINC00574, MEST, METRN, MFNG, MIA2, MSH6, MTFR1, MYO1F, NAV2, NKAPD1, NOX4, NPR2, NR2F6, NTRK2, NUCB1, PIGB, PLSCR1, POP4, PPP1R13B, PSRC1, PUF60, QKI,
RADX, RIMBP2, RITA1, RPL39L, RUVBL1, SGF29, SINHCAF, SNCA, STAMBP, TBC1D9, TIMP3, TMCO1, TOP2A, TPD52L2, TRAPPC13, TSSK2, TWF2, UBE3B
